CRCGN011_HEPG2_24H:B15
Homo sapiens, Harmonizome dataset Carcinogenome Chemical Perturbation Carcinogenicity Signatures

phenylephrine 10.2 um perturbation at 24 h in HEPG2 (Carcinogenome)

Set type: small molecule perturbation
Association: gene-small molecule perturbation associations by differential expression of gene following small molecule perturbation
Measurement: gene expression by L1000 assay

Increased expression (20):
- ABCC5 (ATP binding cassette subfamily C member 5)
- CBR3 (carbonyl reductase 3)
- PEX11A (peroxisomal biogenesis factor 11 alpha)
- UBQLN2 (ubiquilin 2)
- HOXA10 (homeobox A10)
- SNAP25 (synaptosome associated protein 25)
- ABHD6 (abhydrolase domain containing 6, acylglycerol lipase)
- EPN2 (epsin 2)
- TLR4 (toll like receptor 4)
- XPNPEP1 (X-prolyl aminopeptidase 1)
- IKBKE (inhibitor of nuclear factor kappa B kinase subunit epsilon)
- SSBP2 (single stranded DNA binding protein 2)
- SRC (SRC proto-oncogene, non-receptor tyrosine kinase)
- NOSIP (nitric oxide synthase interacting protein)
- SLC44A1 (solute carrier family 44 member 1)
- CCNF (cyclin F)
- MELK (maternal embryonic leucine zipper kinase)
- PAF1 (PAF1 component of Paf1/RNA polymerase II complex)
- RAI14 (retinoic acid induced 14)
- SLC24A3 (solute carrier family 24 member 3)

Decreased expression (22):
- RPIA (ribose 5-phosphate isomerase A)
- PPP2R3C (protein phosphatase 2 regulatory subunit B''gamma)
- LDHD (lactate dehydrogenase D)
- IARS2 (isoleucyl-tRNA synthetase 2, mitochondrial)
- CDC20 (cell division cycle 20)
- CD320 (CD320 molecule)
- ADI1 (acireductone dioxygenase 1)
- ST6GALNAC2 (ST6 N-acetylgalactosaminide alpha-2,6-sialyltransferase 2)
- HMG20B (high mobility group 20B)
- PEG10 (paternally expressed 10)
- OXA1L (OXA1L mitochondrial inner membrane insertase)
- PKIG (cAMP-dependent protein kinase inhibitor gamma)
- CCNB2 (cyclin B2)
- TLCD3A (TLC domain containing 3A)
- ERBB2 (erb-b2 receptor tyrosine kinase 2)
- GNA11 (G protein subunit alpha 11)
- ACO2 (aconitase 2)
- NRIP1 (nuclear receptor interacting protein 1)
- DNAJC11 (DnaJ heat shock protein family (Hsp40) member C11)
- ITGB1BP1 (integrin subunit beta 1 binding protein 1)
- MCM3 (minichromosome maintenance complex component 3)
- CLPTM1 (CLPTM1 regulator of GABA type A receptor forward trafficking)
